Organism: Rattus norvegicus
Source: Enrichr library DrugMatrix
Set type: genes differentially expressed in rat or human cells and tissues after a compound
Resource: https://ntp.niehs.nih.gov/drugmatrix/

Up-regulated or higher (279):
Emc3, Nr1h3, Pgrmc1, Tmem256, Timm13, Cul3, Nipsnap3a, Dnaja2, Enc1, Ap1ar, Sds, Ltap1, Hsd17b2, Cd302, Ephx1, Ephx2, Rps11, Sccpdh, Mrpl9, Hsd3b7, Cdv3l1, Slc22a18, Fads1, Rapgef4, Naxd,
Phb2, Eef2, Fabp1, Nr0b2, Mfsd2a, Mif, Fabp7, Psma6, Pfkfb1, Cavin3, Herpud1, Klkb1, Pck1, Enpp2, Pfdn5, Msmo1, Itih4, Nob1, Dram2, Cyp1a1, Psme2, Nupr1, Atp6v0b, Tmem14c, Tfam,
Ndufa3, Snx5, Psmb3, Polg2, Cyp2a2, Eif2s2, Ube2b, Idi1, Sephs2, Hip1r, Cox7b, Rpp14, Son, Arg1, Asgr1, Ndufb5, Rpl10a, Eef1b2, Nr1i2, RGD1565157, Suclg1, Usf2, Nop9, Rps19, Ddc,
Psmb7, Gtf2h5, Retsat, Cyp7a1, Txndc15, Il6r, Serp1, Retreg1, RGD1561181, Abat, Hacl1, Gar1, Pole4, Rida, Ang, Mrpl11, Ndfip1, Adtrp, Etfb, Smim14, Mgst1, Prdx1, Akr1c14, Esd, Ttc1,
Apoe, As3mt, Upb1, Fmo1, Aifm1, Ldhal1, Emc2, Sdf2l1, Nsdhl, Cyp2c6, Hibadh, Mrps14, Crot, Mrpl14, Vmp1, Pccb, Hadh, Gadd45a, Acadl, Srsf5, Slc37a4, Anapc11, Serpina3n, Mrps7, Fads2,
Nit1, Akr1a1, Apoa2, Cyb5a, Tmem205, Nedd4l, Etf1, Ehhadh, Cpt2, Cmbl, Rdh16, Ebp, Fth1, RGD1563521, Cyp1a2, Rps3a, Klf15, Acsl1, Psmd5, Sypl1, Eif4a1, Csad, Nifk, Wbp1l, Pon1,
Cox7a2l, Adi1, Mrps23, Ugt2b15, Decr1, Klf9, Dnajc3, Hectd1, UGT1A6, Mrps33, Psmd3, Tmem147, Gstt3, RGD1564906, Fmo3, Hsd17b10, Pkdcc, Selenof, Tat, Cisd1, Aox1, Selenoi, Stard10, Uqcrc2, Apoc1,
Cyp3a23-3a1, Hmgcs1, Acadm, Pold4, Rpl29, Rac1, Acsm2, Rpsa, Nubp1, Acads, Cycs, Chpt1, Tsku, Acox2, Slc25a20, Plpp3, Cpt1a, Ctsf, Ppcs, Polg, Pxmp4, Acat1, Acss2, Wdr83os, Pgrmc2,
Cyp2e1, Cyp51, Sc5d, Lamtor4, Pts, Nop53, Slc22a1, Atp5mc3, Mrpl16, Mat1a, Acaa1b, Atp6ap2, Reep6, Gamt, Rnh1, Rcl1, Pigr, Cfap20, Glrx3, Pnpla2, Lamp1, Micos10, Azgp1, Gsta2, Rps17,
Gckr, Il6st, Nudt4, Sar1b, Cstb, Babam2, Pbld1, Cdo1, Slc25a33, Ndufa5, Sdhd, Selenop, Btf3, Ttn, Zfp354a, C9, Cib2, Swi5, Ahcy, Napa, Minpp1, Pmvk, C18h18orf32, Raly, Stat3,
Slc27a2, Serpina3c, Mrpl30, Cnppd1, Ces1e, Rbbp7, Sert1, Rps10, Hsd17b12, Selenbp1, Gpat4, Pacc1, Mtarc1, Plbd2, Rnf130, Nae1, Apoa5, Atp5f1d, Rbis, Dohh, Rpl12, Man2a2, Psmd4, Hmgcr, Stbd1,
Echs1, Hadhb, Actr10, Mcee

Down-regulated or lower (321):
Abca8a, Abcb11, Abcb6, Abcc6, Abhd8, Abi1, Abtb2, Acly, Adh1c, Adora3, Adss2, Agpat2, Agxt2, Akap4, Akr1d1, Akr7a3, Akt1, Alad, Alb, Aldh3a2, Ankrd13c, Apcs, Apoa1, Apoo, Arap1,
Arf4, Arf5, Arhgef19, Asic3, Atp1b1, Atp5mc1, Atp5po, Avpr1a, Baat, Banf1, Bckdhb, Bkgd, Bri3, Bzw1, C1qa, C1qb, C1qc, C2, C3, C4bpa, C4bpb, Capn15, Carhsp1, Ccdc126, Ccl6,
Cd14, Cd74, Cdc50a, Cdh1, Cdh17, Ceacam1, Cept1, Cfi, Chordc1, Cisd3, Clp1, Clpx, Clu, Cmpk1, Cnn3, Comt, Cops9, Cp, Cpb2, Creld2, Csrp1, Cth, Ctsc, Cxcl12, Cxcl9,
Cxxc5, Cyp2c11, Cyp2c22, Cyp2f4, Cyp3a18, Cyp4f6, Dab2ip, Dapk1, Depp1, Dgat2, Dhrs11, Dhtkd1, Dio1, Dlc1, Dnajc15, Dnase1l3, Dusp2, Dusp7, Dynll1, Ece1, Eci3, Emc10, Enpep, Enpp3, Ethe1,
F10, Faap24, Fahd1, Fasn, Fbp1, Fetub, Fgf9, Fkbp1a, Flna, Fmo5, Ftcd, G6pc1, Gbe1, Gc, Gcgr, Gchfr, Gclc, Ghdc, Gk, Gldc, Glod5, Gls2, Glul, Glyatl2, Gnmt,
Gnpnat1, Grpel1, Gsap, Gstm1, Gucy1b2, Haao, Hal, Hao2, Havcr1, Hdac1, Helz2, Hhex, Hmga2, Hnrnpk, Hnrnpm, Hp, Hrg, Hsd17b6, HSD3B, Hspa5, Hspa8, Hspe1, Icam1, Id2, Id3,
Inhbe, Inmt, Insig2, Irf7, Itih3, Kank1, Kcna2, Kdelr2, Khk, Pnp, Kmo, Ldha, Lipc, LOC100125365, LOC100910973, LOC120101643, LOC690768, Lrp1, Lrp11, Lsr, Lypla2, Manf, Map2k5, Mavs, Mbl1,
Mmp2, Mogs, Mpc1, Mpst, Mrps5, Mst1, Mtarc2, Myh9, Ndufb11, Ndufb8, Ndufv2, Nedd8, Nfe2l2, Nherf1, Nipsnap1, Nit2, Nnt, Notch2, Npm1, Nptxr, Nr1h4, Nrep, Nt5e, Oaf, Oas1k,
Orm1, Osgin1, Otc, P4hb, Pabir1, Pah, Papss2, Pcolce, Pdia4, Pemt, Perp, Pgap6, Pgk1, Pitpnb, Pklr, Plg, Pnrc1, Popdc2, Ppa1, Ppif, Ppp1r3c, Prdx2, Prdx4, Prelid1, Prodh1,
Prodh2, Prph, Psmb9, Psmd11, Psme1, Pttg1ip, Pxmp2, Pyroxd2, Rab38, Rai14, Rarres2, Rb1, Rbp1, Rfc1, Rfk, Rnase4, Rnasek, Rnf128, Rnf19a, Rnls, Rpl10, Rpl21, Rpl32, Rpl6, Rps6,
RT1-Da, Sars1, Scn4a, Scp2, Sdc2, Serbp1, Serpina10, Serpind1, Serping1, Serpini2, Shfl, Shmt2, Slc19a2, Slc34a2, Slc39a4, Slc40a1, Slco2b1, Smad5, Smpd1, Snw1, Sparc, Spcs3, Spp2, Srd5a1, Ssr2,
Ssr3, St3gal6, Stac3, Sult1a1, SULT1C1, Sult1e1, Sult2a1, Sumo3, Tacr1, Tars1, Tcp1, Tent2, Tfg, Tgoln2, Timm8a1, Tln2, Tmed10, Tmed7, Tmed9, Tmem176a, Tmem248, Tmem50a, Tmem97, Tmpo, Tnfrsf9,
Tram1, Tsc22d1, Tspan12, Tst, Ttc13, Tubb4b, Txn1, Txnip, Ugdh, Uqcrh, Urod, Uso1, Usp18, Vegfa, Vps51, Vtn, Xpo7, Yipf5, Ywhag, Zfp36l1, Zfx

Gene list: Eperisone-501 mg/kg in CMC-Rat-Liver-1d
